# Rucaparib (phosphate)_NCI-H23

Organism: Homo sapiens
Source: Harmonizome dataset Tahoe Therapeutics Tahoe 100M Perturbation Atlas
Set type: drug perturbation
Association: gene-drug perturbation associations by differential expression of gene following drug perturbation
Measurement: gene expression by RNA-seq

Rucaparib (phosphate) perturbation in NCI-H23 cell line (Tahoe Therapeutics)

Increased expression (100):
EEF2 POLR2A EEF1A1 TPM3 HSP90AB1 COPA KDM2A PABPC1 HSP90B1 ZCCHC7 PCBP2 FXR1 EIF4G2 CAPZA1 CSDE1 CCNL1 CAMTA1 UBAP2L HSPA5 BRD2 TOP2A PPP6R3 TFG SPAG9 WNK1
GNAI3 UBC HSPA9 HELZ PDIA4 RAB7A GFPT1 RAB1A SRP54 NOTCH2 RICTOR BIRC6 LRPPRC CSNK1A1 NCKAP1 SNRNP200 HSPA8 SEC31A ASH1L KMT2E RLF UBE2H NUP58 TLN1 COG5
CEP192 PDIA3 SF3B1 HNRNPA2B1 NUP153 POLR2B ANLN SPTBN1 P4HB ADAR CNOT1 UBR4 JMJD1C EIF2AK3 UBA6 PIK3C2A TRIP12 PSME4 CEP135 NAMPT PTPN11 RNMT MKLN1 CKAP5 PDIA6
NUFIP2 HNRNPA1 RPL3 CANX MARCHF7 FNIP1 OGA CRY1 NBAS SUCO OGT NFAT5 KDM3A GOLGA4 WDR43 DLGAP5 TBK1 FLNA PSMD14 ESYT2 ATP13A3 YBX1 MARCHF4 MSN PPP2R5E

Decreased expression (100):
TMSB10 GAPDH PTMA RPS3 TFPI2 VIM RPL35A GRAMD1B RPL37 RPS8 MT2A ACTG1 THSD4 ITPR2 RPS21 RPL26 RIMS2 RPL23 NCOA7 IGF1R TPT1 RPS29 STAT1 RPL34 RPS19
RPL37A RPL12 RPS12 IMMP2L TPI1 RPLP2 EIF2AK2 RPL9 RPS27A RPS27 MYL12B RAD51B RPL38 OSMR RPL8 RPL32 GNAS RPL19 NAP1L1 HSP90AA1 EGFR PARP14 YBX3 ATRX IFI6
HMGA2 PHLDB2 SEMA3C ZBTB20 HNRNPU EIF4G3 RPS6 RPLP1 S100A6 YWHAB EIF5B NFE2L2 NTSR1 RPS25 ATP11A DNAH14 KTN1 RPL11 RPL36 RPS10 SMURF2 ATP5F1E RPS15 RPL36A WWOX
MYL12A RPL27 RPS24 PDE10A RPL31 RPL5 RPL30 KCNQ5 DENND5B HLA-B NACA FTL PFN1 SMAD3 TRIM56 DDX17 CAVIN1 BASP1 IFIH1 ATG7 CSGALNACT1 S100A10 PITPNC1 RPL35 AKAP12
